# BRD-A19500257_geldanamycin_HT29_24_h_3.33_um

Organism: Homo sapiens
Source: Harmonizome dataset LINCS L1000 CMAP Signatures of Differentially Expressed Genes for Small Molecules
Set type: small molecule perturbation
Association: gene-small molecule associations by differential expression of gene following small molecule perturbation
Measurement: gene expression by L1000 assay

Increased expression (225):
1060P11.3, ABCC5, ABHD4, ACKR3, ADH1C, AFF1, AGR2, AKR1C1, AKR1C2, ALCAM, ALDH5A1, ARID4B, ARMCX1, ATP9A, ATRX, AUTS2, BAG3, BAZ2B, BBX, BCL6, BEX1, BEX3, BEX4, BNIP3L, BRD8,
C14orf132, CBLB, CCDC28A, CCNG1, CCNG2, CCNI, CDH1, CDH17, CDK19, CEACAM6, CEBPA, CELF2, CEP57, CEP70, CERS6, CFLAR, CFTR, CHI3L1, CIAO3, CLIC5, COL2A1, CP, CSNK1D, CTSA, CTSV,
CYFIP2, DAPK1, DECR1, DEFB1, DHRS3, DNAJB6, EFNA1, ELANE, EPCAM, ERBB2, ERBB3, F13A1, FAM114A1, FAM13A, FAM13B, FBN2, FGFR2, FLRT3, FNBP1L, FOXO4, FTH1, FXR1, FZD2, FZD5, GABARAPL1,
GABBR2, GDPD5, GJA1, GLRX, GLUL, GOLPH3L, GPNMB, GPR137B, GPX3, GRAMD1C, GULP1, GYG2, H2AC6, H2BC5, HBP1, HECA, HES1, HLA-DQA1, HLA-E, HSD17B11, HSPA1A, HSPA8, HSPB1, IDO1, IFI6,
IGBP1, IGF1R, INSIG1, INSR, IRS1, JMJD6, KDM3A, KLF5, KLHL24, KRT18, KRT19, LITAF, LXN, MAGED2, MAOA, MAP1LC3B, MARCKSL1, MATN2, MFAP5, MKNK2, MKRN1, MME, MS4A3, MTUS1, MXI1,
MYB, MYO6, NARF, NAV2, NBPF10, NCK2, NDRG1, NEAT1, NEBL, NEU1, NFAT5, NOTCH2NLA, NPC2, NTS, NUCB2, NUDT9, NUPR1, OARD1, OGDHL, P4HA2, PAN2, PBXIP1, PCK1, PDZK1, PEG10,
PERP, PHYH, PIK3IP1, PIK3R3, PJA2, PROM1, PROS1, PRSS8, PTOV1, PXDN, QPCT, QPRT, RAB13, RAB15, RAB17, RARRES1, RB1CC1, RETREG1, RNF130, SARAF, SC5D, SCGB2A1, SCNN1A, SCPEP1, SEMA6A,
SERINC5, SESN1, SGK1, SH3BGRL, SLC19A2, SLC34A2, SLC3A1, SLPI, SNX3, SORL1, SOX4, SPEN, ST13, ST6GAL1, ST6GALNAC2, STK38, STXBP1, STXBP2, SULT1A1, SYF2, SYNE2, TACC2, TAX1BP1, TBC1D8, TMC5,
TNFSF10, TOX3, TPP1, TRIM2, TSC22D3, TSPAN13, TTC39A, TUBA1A, UGDH, UQCRB, USP3, USP9X, VAMP8, VSIG4, WDR19, WDTC1, WIF1, WLS, XIST, YPEL5, ZMYM2, ZMYND8, ZNF277, ZNF292, ZNF91

Decreased expression (186):
NES TIPARP WEE1 PTGS2 AREG FABP5 SERPINE2 FOSL1 RPP40 MSH6 NR3C1 PPP1R3C NOC3L EMG1 FAS SFN PPARG GEMIN4 NOLC1 TRIP13 RAD51 TGFB1I1 AKR7A3 MCM4 TM4SF1
MRPL3 TLCD3A NOP16 KCNMA1 ATAD2 FEN1 POLE2 RIOX2 EAF2 DTL TIPIN SEH1L GART MYC TNC SMAD1 IER3 TGFA SACS TIMM8B POLR1G NHP2 HBEGF MCM6 DUSP6
SRM FAM216A DDX3Y MCM5 PNP TFRC PUS1 RRP12 GLRX2 CTPS1 CKLF RTN1 CCDC85B FKBP11 ACTG2 TSEN2 EDNRA CDK4 PHLDA1 MAFF DLEU1 RRM2 FRZB SOWAHC PUM3
EML3 ELOVL6 SNAI2 EZH2 MCAM CDK1 GALNT6 MCM10 MELK MCM3 EXOSC4 MCM2 GAL RPS4Y1 CXCL12 EFNB2 NXT1 EXOSC2 PMP22 IMP3 TMEM109 COL3A1 UNG PYCR1 PUS7
ASF1B NUP210 HLA-DQB1 TIAM1 ADO DPH2 ODC1 S100A9 MRTO4 DLC1 GATA2 CTNNAL1 PPAT GINS1 NPM3 CD320 LTF EGR3 GINS2 S100A7 BMAL2 DUSP7 PPRC1 MAOB RAB20
GRWD1 C1QBP HNRNPAB MTCL1 NME1 WNT5A CDC25A DEGS1 TSPAN4 CDC6 PHLDA2 CDC45 IER2 ABCE1 BOP1 AK4 TYMP PXMP2 DKK1 IARS1 PAICS MYLK ISOC1 NME4 F12
ADGRE5 CDCA4 TMEM158 EGR1 PCNA SCGB2A2 KLK6 RRS1 LRP8 DDX21 P2RX5 LOXL1 TYMS NOP56 KLF4 CSRP1 PPIF IFRD2 NID2 SPRR1A BYSL COL1A1 C7 NAV3 CXCL8
CEMIP EREG FABP7 THAP12 EGR2 MTHFD2 LIF CAVIN1 RUVBL1 RANBP1 COCH
